BRD-K81813927_-666_A375_6.0_h_10.0_um
Homo sapiens, Harmonizome dataset LINCS L1000 CMAP Signatures of Differentially Expressed Genes for Small Molecules

Set type: small molecule perturbation
Association: gene-small molecule associations by differential expression of gene following small molecule perturbation
Measurement: gene expression by L1000 assay

Increased expression (8):
- TSC22D1 (TSC22 domain family member 1)
- HSPA5 (heat shock protein family A (Hsp70) member 5)
- 1060P11.3
- CDKN1A (cyclin dependent kinase inhibitor 1A)
- HMOX1 (heme oxygenase 1)
- HSPA1A (heat shock protein family A (Hsp70) member 1A)
- CEMIP (cell migration inducing hyaluronidase 1)
- CD9 (CD9 molecule)

Decreased expression (10):
ARL4C, FGL2, IDO1, IFI44L, IFIT1, MX1, PDLIM3, SPON2, TMPRSS3, TOX3
